Set: SMARCA1
Species: Homo sapiens
Database: Enrichr library LINCS L1000 CRISPR KO Consensus Sigs
Set type: genes differentially expressed after knockdown, knockout, mutation or overexpression of the named gene
Resource: https://maayanlab.cloud/sigcom-lincs/#/Download

Up-regulated or higher (247):
PLBD1 FGF1 ADM CDK5RAP3 DYNC1I1 DYRK2 TNFRSF12A DACH1 FAM107A IFI44 ARAP2 AGRN CA9 TM9SF3 IVNS1ABP SV2A PIEZO1 PI3 ILRUN S100A8 IRF1 CXCL8 FGR SLC2A1 TARP
ALOX5AP CEMIP TCTN2 NDRG1 BCAS1 ANO10 GSDMB PFKFB3 NEBL SLC25A14 CYBB CAP2 IL7R ZIC1 IL2RG SEMA3C SLC9A1 CRELD2 HEY1 GOLIM4 SLC12A2 MINK1 PARP8 EIF5A OS9
EFNB2 LYPD3 A2M ITGAM TNIK PCLO KDM5A OAS2 TAPBP IGF2BP2 BHLHE41 FBN2 CDH6 SAR1A GRIA2 TKTL1 NRN1 KRT14 SLC2A3 LMNA SAT1 KRT17 RGCC RCAN2 NOTCH3
OGA DHDDS PCDH9 EIF2S3 LRRN3 SEMA5A NRIP3 LGR5 CHGB CKAP4 SHB USP7 IL1B CAPRIN2 PLAUR LGALS3BP PRKCA TCIRG1 CD1E AQP3 DYRK3 PGGHG DDIT3 ZNF395 CASP2
BMP2 NOP2 SOX9 ZBTB38 TATDN2 OLFM4 PFKL ITGB4 TNFRSF21 TMEM184B EIF3A RELB RBM34 MAP2K5 DIPK1A ENO2 GATAD2A ACKR3 WFDC1 COL9A2 EVI2A UCHL1 KLF4 CD1B BBX
TNFAIP3 SYT11 TAC1 CDH3 KCNA5 MX1 MVP C3AR1 KLF9 ATF3 ROBO1 CEACAM1 CX3CR1 JCHAIN ID1 MECOM MAF APOLD1 GFOD1 CLEC2B FBXW12 SCD5 IFI44L APOL2 ABHD2
TUBB2B CADM1 KRT5 COL7A1 ZC3H12A LUZP1 CHST2 MAN1C1 TCF7 NTRK2 NR4A3 ENC1 GNAS RNASE3 TXNIP MAP3K5 PTPRN2 CCNE1 JAM3 RHBDF2 MYOF HK3 FOXF2 LEF1 VWF
BRD2 TRPS1 IFI35 INA HSPA8 CDK18 DNAJC2 DKK3 ACP6 CDH17 IL13RA2 STC2 SV2C TFDP2 IFI6 JMJD6 RGL2 DYNC1LI2 VNN1 HBEGF NEFH ERAP2 FTH1 SSX1 CHD7
FOSB EGR1 RCAN1 KLF5 TPBG VNN2 PTCH1 JUNB LIF PRAME RTN1 POLR1D CDC42SE1 LOXL2 SMAD3 GPRC5A ABCC1 AUTS2 GPM6A JAG1 FOXF1 ALOX5 RGS1 NCAM1 TRIM29
PTHLH GNA13 KCNJ2 SCARB2 HDAC9 GSK3B OPHN1 CD83 SIK1 RCBTB2 PPP3R1 INPP4B PLA2G4A ABCF1 CTSZ AOC1 L1CAM HLA-DQA1 PARP12 HMGCS2 APOL1 ZNF331

Down-regulated or lower (249):
SORL1, CCNG2, ANPEP, AOX1, CCL21, TMT1A, SELENOT, HHEX, CLEC11A, TSPAN13, RARRES2, GAMT, PLAU, HPS5, CRIP1, RP2, RAMP1, TSPYL4, CCL13, SUB1, GULP1, KCNE4, KRT19, ZNF185, RMI1,
TMEM70, NNT, SDHD, PPP1CA, SUMO3, DEPTOR, C4BPA, E2F8, LSM5, MALL, NPY1R, MMRN1, IQGAP2, MDFIC, FGL1, ZNF516, ANKRD10, MYL2, CD200, PUF60, INSIG1, VCAM1, MGAT2, PCLAF, CPOX,
OIP5, CEP76, HPRT1, METRN, SAXO6, TMA16, RAD51AP1, CRYZ, DIO1, FAM3C, HLA-DQB1, ACTA1, TMEM106B, RHOA, MB, CCL19, PLEKHF2, SLC2A4RG, CSTA, CKS2, KHDRBS3, CNN3, COL4A3, CILP, WFDC2,
MBIP, CYB5A, RPA3, LRRC40, LGR4, APOA1, CXCL9, KRCC1, MYB, PPA2, PLSCR4, IMPA2, COMMD8, SPTSSA, MRPS28, RIDA, PDLIM5, CRIP2, PROM1, PMP22, CTH, CEBPA, PDGFRL, STMN1, C1D,
FMO5, SCGB1D2, PDZK1, MT1E, PRDX3, TMEM123, RFX7, EFHD1, MAD2L1, KCNN2, VCAN, IGFBP2, APOD, ADH1B, CLDN7, CLU, TFPI, FBXO5, APOH, GPX1, LMO2, OSR2, TPM4, DNAJC12, SCNN1A,
ENPP2, SERPINA5, ECHDC3, SERPINB9, DNMT3A, MS4A1, KRT8, DMAC2L, CTNND1, STAR, HACD2, ACAD8, LACTB2, HPGD, KIF14, EFEMP1, PXDN, COBL, CXCL12, CAPN1, IGFBP4, TMEM126B, GAS1, CCNA2, BAD,
CREBZF, CDKN1C, MRPL49, HOPX, SLC27A2, B3GNT2, FADS1, SAP30, GAPDH, OPN3, EAPP, HMGB3, CITED2, NPC2, SLC1A1, NAT1, HS2ST1, PEX3, AKAP7, SLC19A2, SPINK2, ACVR1B, SERPINF1, PTPN13, DHCR24,
TMEM135, DYNLT3, JPT1, E2F2, SELENOP, CST6, ST6GAL1, RPS5, PAXIP1, SLC39A8, FZD6, PIR, FGB, CHRDL1, GSTA4, ZFYVE21, WASF1, MTUS1, ETNK1, PBK, ALB, TRMT112, RBP1, CDKN2C, ELK3,
COQ8A, ANKRD46, NIPSNAP2, GLS, PTER, RESF1, PLAGL1, ALDH1A1, HS3ST1, LAT2, TRAM1, ACAT1, PCM1, PLAC8, PSPH, MFAP5, PCNX4, TNFAIP8, HOXC6, EIF1AY, RBM3, CDC20, MTERF3, MT1H, MYO5C,
DLGAP5, GDE1, GPN3, ADGRG2, CXCL13, MYCN, ZDHHC6, NINJ2, DCPH1, SHCBP1, SYBU, SMPDL3A, TIA1, PITX1, IGFBP1, FGG, RBM47, HTATIP2, WT1, TMEM267, SCAF4, DCXR, BCHE, GLOD4
